Gene set: Digitoxin_SNU-423
Species: Homo sapiens
Database: Harmonizome dataset Tahoe Therapeutics Tahoe 100M Perturbation Atlas
Description: Digitoxin perturbation in SNU-423 cell line (Tahoe Therapeutics)
Set type: drug perturbation
Association: gene-drug perturbation associations by differential expression of gene following drug perturbation
Measurement: gene expression by RNA-seq

Increased expression (100):
- FNDC3B (fibronectin type III domain containing 3B)
- SOD2 (superoxide dismutase 2)
- NAMPT (nicotinamide phosphoribosyltransferase)
- FN1 (fibronectin 1)
- NAV2 (neuron navigator 2)
- MYH9 (myosin heavy chain 9)
- HSP90AB1 (heat shock protein 90 alpha family class B member 1)
- PLOD2 (procollagen-lysine,2-oxoglutarate 5-dioxygenase 2)
- CD44 (CD44 molecule (IN blood group))
- EEF2 (eukaryotic translation elongation factor 2)
- ATP13A3 (ATPase 13A3)
- DCBLD2 (discoidin, CUB and LCCL domain containing 2)
- UBC (ubiquitin C)
- HIF1A (hypoxia inducible factor 1 subunit alpha)
- GBE1 (1,4-alpha-glucan branching enzyme 1)
- PGK1 (phosphoglycerate kinase 1)
- SMAD3 (SMAD family member 3)
- SPTBN1 (spectrin beta, non-erythrocytic 1)
- USP9X (ubiquitin specific peptidase 9 X-linked)
- TOP2A (DNA topoisomerase II alpha)
- ANLN (anillin, actin binding protein)
- ITGB1 (integrin subunit beta 1)
- PHLDB2 (pleckstrin homology like domain family B member 2)
- ATP2B1 (ATPase plasma membrane Ca2+ transporting 1)
- CENPF (centromere protein F)
- COL6A3 (collagen type VI alpha 3 chain)
- IGFN1 (immunoglobulin like and fibronectin type III domain containing 1)
- THBS1 (thrombospondin 1)
- SPAG9 (sperm associated antigen 9)
- APP (amyloid beta precursor protein)
- MKI67 (marker of proliferation Ki-67)
- ZNF292 (zinc finger protein 292)
- OGA (O-GlcNAcase)
- KDM3A (lysine demethylase 3A)
- ELL2 (elongation factor for RNA polymerase II 2)
- AFDN (afadin, adherens junction formation factor)
- P4HA1 (prolyl 4-hydroxylase subunit alpha 1)
- TRIO (trio Rho guanine nucleotide exchange factor)
- TSC22D2 (TSC22 domain family member 2)
- WTAP (WT1 associated protein)
- RND3 (Rho family GTPase 3)
- LAMP2 (lysosome associated membrane protein 2)
- UGCG (UDP-glucose ceramide glucosyltransferase)
- ANXA2 (annexin A2)
- ITGA2 (integrin subunit alpha 2)
- STC1 (stanniocalcin 1)
- PCBP2 (poly(rC) binding protein 2)
- NPM1 (nucleophosmin 1)
- KYNU (kynureninase)
- PPARD (peroxisome proliferator activated receptor delta)
- CRY1 (cryptochrome circadian regulator 1)
- KIF4A (kinesin family member 4A)
- ABCA1 (ATP binding cassette subfamily A member 1)
- AHR (aryl hydrocarbon receptor)
- EEF1A1 (eukaryotic translation elongation factor 1 alpha 1)
- ARRDC3 (arrestin domain containing 3)
- UBA6 (ubiquitin like modifier activating enzyme 6)
- ETS1 (ETS proto-oncogene 1, transcription factor)
- HNRNPU (heterogeneous nuclear ribonucleoprotein U)
- HELZ (helicase with zinc finger)
- TNIP1 (TNFAIP3 interacting protein 1)
- RBM39 (RNA binding motif protein 39)
- NPEPPS (aminopeptidase puromycin sensitive)
- BASP1 (brain abundant membrane attached signal protein 1)
- ARL6IP1 (ARL6 interacting reticulophagy regulator 1)
- ERO1A (endoplasmic reticulum oxidoreductase 1 alpha)
- VCAN (versican)
- CKAP5 (cytoskeleton associated protein 5)
- SNX9 (sorting nexin 9)
- PTBP3 (polypyrimidine tract binding protein 3)
- CSDE1 (cold shock domain containing E1)
- DENND5A (DENN domain containing 5A)
- MBNL1 (muscleblind like splicing regulator 1)
- STAG2 (STAG2 cohesin complex component)
- HUWE1 (HECT, UBA and WWE domain containing E3 ubiquitin protein ligase 1)
- KMT2E (lysine methyltransferase 2E (inactive))
- HIVEP2 (HIVEP zinc finger 2)
- RBPJ (recombination signal binding protein for immunoglobulin kappa J region)
- NFATC2 (nuclear factor of activated T cells 2)
- AKAP13 (A-kinase anchoring protein 13)
- EZR (ezrin)
- NONO (non-POU domain containing octamer binding)
- DAB2 (DAB adaptor protein 2)
- DDX3X (DEAD-box helicase 3 X-linked)
- ENO1 (enolase 1)
- LCORL (ligand dependent nuclear receptor corepressor like)
- ESYT2 (extended synaptotagmin 2)
- DYRK1A (dual specificity tyrosine phosphorylation regulated kinase 1A)
- FMNL2 (formin like 2)
- MARCHF6 (membrane associated ring-CH-type finger 6)
- EIF4A1 (eukaryotic translation initiation factor 4A1)
- HNRNPA1 (heterogeneous nuclear ribonucleoprotein A1)
- ACSL4 (acyl-CoA synthetase long chain family member 4)
- PKM (pyruvate kinase M1/2)
- CADM1 (cell adhesion molecule 1)
- GOLGA4 (golgin A4)
- WEE1 (WEE1 G2 checkpoint kinase)
- DSCAM (DS cell adhesion molecule)
- ACSL3 (acyl-CoA synthetase long chain family member 3)
- DUSP10 (dual specificity phosphatase 10)

Decreased expression (100):
HLA-B MT2A TPT1 FTL VIM RPS6 TMSB10 RPLP2 GAPDH RPL35A IER3 PTMA IFIT3 RPS8 RPLP1 IQCJ-SCHIP1 RPS12 MAGI2 RPS23 FRMD4A RPS24 MARCKS RPL37A RPL26 CDH13
SQSTM1 RPS3 EGR1 IMMP2L RPS19 RPS13 RPL36A RPL9 IFITM3 B2M VCL HLA-A TANC2 RPL36 RPL23 RPL31 ZMYND8 SP100 RPS21 RPL7A RPL38 CTSD S100A9 RPL11 IFI16
IFI6 RAD51B IFIT2 PARP14 RPS14 HDAC9 RPL12 RPS10 RPS25 RPS29 RBMS3 RPL19 DIAPH2 RIGI STAT1 HSPA5 AKAP12 EIF1 IFIH1 RPL35 GPC6 ACTG1 BTG1 STC2 RAB7A
RPL34 INTS6 EGFR RPS16 TIMP2 ISG15 RPL28 LOC102724023 ASPH EIF2AK2 RPL27 RPS27 SOX5 RPL37 C3 RPS27A DLG1 PMP22 ITGA3 RNF213 FBXO11 RPL27A RPS17 DDIT3 TMEM132D
